Organism: Homo sapiens
Source: Harmonizome dataset LINCS L1000 CMAP Chemical Perturbation Consensus Signatures
Set type: small molecule perturbation
Association: gene-small molecule associations by differential expression of gene following small molecule perturbation
Measurement: gene expression by L1000 assay

Increased expression (247):
PRKACG, MUC3A, NAT8B, SLC5A12, SLC22A6, SSTR3, KHK, ACE2, UNG, HOXD13, PCDHA10, MAGT1, RNF122, ABCB9, RPS6KA1, KCNK10, GIPC2, TPMT, LINC02249, XPNPEP2, ALDH9A1, TTC38, VCAM1, SLC17A1, WDR76,
ADAP2, RAB4B, LIM2, CHEK2, PSME2, TH, VPS33A, KIAA1614, S1PR2, SCN4A, NDUFA1, FOLR3, SEMA6D, DEGS1, CYP17A1, SLC6A12, TTTY15, ZMYM1, MATK, SPATS2, MSRA, SCML2, SHCBP1, PCK1, SDF2,
SYP, ETV7, ACAD10, PBLD, STK38, DDO, TRMT2B, AASS, REM1, RPS15, ADRB2, KIAA0319L, HFE, ORC1, LARS1, CCNA2, GP1BB, RNF125, MYO9A, GPATCH2L, SLC13A1, NPHS1, CDC23, SUOX, GPC4,
TMCO1, SLC5A1, TIMM17B, ATP6V0E1, NDUFB11, TMEM106C, ACSF2, YIPF1, NDUFA9, PPFIA3, NUP88, CCDC71, SDHAP1, GCA, PPP1R14D, HCFC2, LRRC37A3, SOD2, DENND3, HAGH, NPFFR1, SETD3, DENND2D, MFSD11, CNPY4,
C1orf115, ZP2, ALDOB, TMEM53, POP4, CENPO, SREK1IP1, ABHD10, TAOK1, NOS2, LEPROT, PGK2, CDKN1C, PIPOX, KHDRBS3, MYCT1, TACO1, MGAT4A, SIRT2, TNFRSF13B, NHS, EIF4EBP2, DSN1, NKG7, OPN1SW,
ARMC8, CEACAM3, GATC, RNF186, HUNK, CLDN1, SLC48A1, TNFSF10, STOM, ERGIC2, ZMPSTE24, CRYBB2P1, CPT2, SLC22A2, NOCT, GPR157, ACOT8, MMRN1, CUBN, ADAMTS7, PDPN, MAP2K7, DNAJC8, ANOS1, LOC283683,
SERPINB7, CCNE2, GINS3, ELP6, ODAD2, FLCN, SPTBN4, HOXA5, PINLYP, DCXR, CYTH4, BTN3A1, SLC22A8, COPS3, RFWD3, ZNF35, ZNF468, BIRC5, CCDC9, SNAP29, MCCC1, NUBP2, RHOT1, CAND2, PAFAH2,
GIMAP4, ORC6, ELAVL3, MRPS15, HCCS, SELE, SLC22A13, PRDM14, CLIC2, FBXO9, HOXA4, ARVCF, QPCT, LGALS9, G6PC1, KCNMB2, NUSAP1, CXCL1, RTF2, CTF1, RALGAPA1, TSPAN12, PDZK1IP1, MYL6, INSL3,
PLEK, DRICH1, NOX4, DEFA5, ATP6V1D, NUP43, MAP3K13, INTS7, NYX, SLC31A1, ABCB1, HSDL2, CDH15, CKAP2, TBC1D8B, SLC22A11, INHA, SNX29, REG3A, RPL23A, SNCG, CRYBB1, ZKSCAN3, RPL17, KIF20A,
PRRG4, OTULINL, MYO1F, PTH1R, TNFSF15, BRME1, PPT1, WRNIP1, NACA4P, MYL10, TSPAN15, FKBP6, IGF2BP1, TOP3A, AOC4P, SKAP2, SLC25A23, CLASP2, SACM1L, CYP21A2, GPR45, RBBP5

Decreased expression (196):
UGP2, USP20, STK24, SERTAD3, NOTCH3, SERTAD2, PDIA5, KHNYN, ID1, SLC29A2, ELOVL2, PCDHGB4, OXSR1, TRAK1, AKR1B10, HTRA2, PLEKHA6, AKR1C1, SHMT2, AKR1C2, CUL4A, SERPINB5, MUC5B, BHLHE40, TRAF3,
DDIT4, DUSP2, KATNIP, ASPH, HDAC4, FNDC3A, GPR35, SLPI, NFATC1, MYO10, SEC24B, SPATS2L, IL3, PITPNA, SMAD7, NCOR2, RAD50, SLC2A1, MARCKS, INPP1, EFNB3, DLX6, REC8, BCAR3, ZC3H7A,
PDXDC1, MAVS, INPPL1, PFKP, CEBPB, DNASE1L1, SEC14L1, ABCC1, LEF1, ADCY2, SETDB1, TMBIM1, MEN1, PKM, ARHGEF2, CCR7, ELL, SLC25A15, IL5RA, WNT2B, PHLDA1, CHST2, XPC, WIZ, CDA,
MYH10, PLEC, IER5, DSG2, SYNE3, ZNF783, PCBP1, SEC23IP, KALRN, MUC5AC, OR1A1, AKR1C3, MAP3K9, EPHB6, DAZAP1, TCEA1, LRRC32, JAG1, TMEM131L, EIF6, PARVB, ZHX3, TMEM43, AHNAK, BCL2L2,
RHOF, TCF7L1, DOK4, RPL36AL, NAMPT, ABTB2, PPIB, GORASP1, ID3, MICAL2, TICAM1, ACVR2B, CASK, LAD1, ENO3, MYC, GFPT1, POSTN, NPAS3, DVL1, SLC6A9, TBX2, PRKDC, LINC01963, BAG2,
PIGO, DENND4B, TM4SF4, PDE4DIP, STATH, WNT5B, CBS, GATAD2A, BRD3OS, RREB1, STC2, KAT8, CD99, IFT140, IL21, PALLD, ARHGEF26, SLC9D1, PER1, SRR, PLK3, DUSP4, KAT6B, CDC42BPB, FHL2,
CCDC92, SNAI2, MSX1, ACTR1B, SMURF1, RASGRP1, CAMSAP1, FKBP10, MCM3AP-AS1, IGF1R, ZNF106, NARS2, SLC20A2, GAB2, PTPRT, LMCD1, TNFAIP1, AARS1, TXNRD1, EMP1, UPF1, LRFN4, FSTL4, SIPA1L1, PACS2,
MLLT10, ZNF282, ANXA4, F5, ABHD2, C11orf71, EPHB1, IQCK, KRT18, ZNF334, GARRE1, IGFBP3, ATP13A1, GRB10, CTBP1, SKI, EREG, PLA2G10, BRD3, TFG, PYCR1

Gene set: BRD-K34447537
